# BRD-A55594068_-666_HT29_6.0_h_10.0_um

Organism: Homo sapiens
Source: Harmonizome dataset LINCS L1000 CMAP Signatures of Differentially Expressed Genes for Small Molecules
Set type: small molecule perturbation
Association: gene-small molecule associations by differential expression of gene following small molecule perturbation
Measurement: gene expression by L1000 assay

Increased expression (97):
1060P11.3 ALCAM ALDH1A3 ANXA3 APOBEC3B ARMCX3 ARPP19 ASNS ATF3 BASP1 CD24 CD55 CD58 CDKN1A CEACAM5 CEACAM6 CLIC5 CSTA CXCL13 CXCL14 DDIT4 DHRS9 DKK1 DNAJB9 DSP
DUSP1 DUSP3 DUSP5 EIF2AK3 EMP1 ENTPD1 EVI2A F2RL1 F3 FHL2 FOSL1 GFOD1 GOLT1B GPRC5A HBEGF HDAC9 HERPUD1 HIGD1A HLA-DQA1 HMGCR HMGCS1 ILK INSIG1 ISG20 JUN
KCNK1 KDELR2 KLF4 KLF6 KRT14 KRT16 KRT17 KRT6A KRT6B KRT7 LDLR MAFF MAP1B MAP7 MCL1 MICAL2 MSMO1 MT1X MT2A NPC1 ODC1 OPN3 PALLD PHLDA1 PHLDA2
PLAU PLOD2 PLXNC1 PPARD PRSS23 PTP4A1 RALA RETREG1 S100A14 SERP1 SFN SMAD3 SPRR1A SPRR1B SPRR2B STX1A TACSTD2 THBS1 TIMP3 TPM1 UFM1 XBP1

Decreased expression (35):
- HMOX1 (heme oxygenase 1)
- PTGS2 (prostaglandin-endoperoxide synthase 2)
- HOXA5 (homeobox A5)
- SALL2 (spalt like transcription factor 2)
- GBP2 (guanylate binding protein 2)
- TFPI (tissue factor pathway inhibitor)
- DHRS2 (dehydrogenase/reductase 2)
- MAOB (monoamine oxidase B)
- QPRT (quinolinate phosphoribosyltransferase)
- TRIB2 (tribbles pseudokinase 2)
- WNT5A (Wnt family member 5A)
- IL17RB (interleukin 17 receptor B)
- MGP (matrix Gla protein)
- ALOX5 (arachidonate 5-lipoxygenase)
- SFRP1 (secreted frizzled related protein 1)
- CCND2 (cyclin D2)
- RAP1GAP (RAP1 GTPase activating protein)
- AKR1C3 (aldo-keto reductase family 1 member C3)
- GATA2 (GATA binding protein 2)
- MAOA (monoamine oxidase A)
- PDZK1 (PDZ domain containing 1)
- OBSL1 (obscurin like cytoskeletal adaptor 1)
- TNS1 (tensin 1)
- RNASET2 (ribonuclease T2)
- FZD7 (frizzled class receptor 7)
- REG3A (regenerating family member 3 alpha)
- PPP1R3C (protein phosphatase 1 regulatory subunit 3C)
- CYBA (cytochrome b-245 alpha chain)
- CCNF (cyclin F)
- RBP1 (retinol binding protein 1)
- ITPKB (inositol-trisphosphate 3-kinase B)
- ITM2A (integral membrane protein 2A)
- HP (haptoglobin)
- PLCB1 (phospholipase C beta 1)
- ALDH4A1 (aldehyde dehydrogenase 4 family member A1)
